CPC006 A375 24H-parbendazole-0.31
Homo sapiens, Enrichr library LINCS L1000 Chem Pert

Set type: genes differentially expressed after treatment with a drug or compound
Resource: https://clue.io/

Up-regulated or higher (102):
- ABCF2 (ATP binding cassette subfamily F member 2)
- ACD (ACD shelterin complex subunit and telomerase recruitment factor)
- AKR1B1 (aldo-keto reductase family 1 member B)
- APMAP (adipocyte plasma membrane associated protein)
- APOE (apolipoprotein E)
- ARSD (arylsulfatase D)
- ASMTL-AS1 (ASMTL antisense RNA 1)
- ATXN10 (ataxin 10)
- AURKA (aurora kinase A)
- C11orf71 (chromosome 11 open reading frame 71)
- C1orf116 (chromosome 1 open reading frame 116)
- CA3 (carbonic anhydrase 3)
- CAP2 (cyclase associated actin cytoskeleton regulatory protein 2)
- CAPG (capping actin protein, gelsolin like)
- CAPN10 (calpain 10)
- CCDC30 (coiled-coil domain containing 30)
- CCND2 (cyclin D2)
- CEP104 (centrosomal protein 104)
- CHD8 (chromodomain helicase DNA binding protein 8)
- CHMP4A (charged multivesicular body protein 4A)
- CHRNB3 (cholinergic receptor nicotinic beta 3 subunit)
- CLGN (calmegin)
- CLPB (ClpB family mitochondrial disaggregase)
- COIL (coilin)
- CRX (cone-rod homeobox)
- CTBP2 (C-terminal binding protein 2)
- CXCR4 (C-X-C motif chemokine receptor 4)
- CYLD (CYLD lysine 63 deubiquitinase)
- CYP2A7 (cytochrome P450 family 2 subfamily A member 7)
- CYP4A11 (cytochrome P450 family 4 subfamily A member 11)
- CYP51A1 (cytochrome P450 family 51 subfamily A member 1)
- DAP (death associated protein)
- DDB2 (damage specific DNA binding protein 2)
- DDX31 (DEAD-box helicase 31)
- DOCK6 (dedicator of cytokinesis 6)
- DTNA (dystrobrevin alpha)
- DYNLT3 (dynein light chain Tctex-type 3)
- DYSF (dysferlin)
- EI24 (EI24 autophagy associated transmembrane protein)
- ELAVL2 (ELAV like RNA binding protein 2)
- ENDOU (endonuclease, poly(U) specific)
- EXOSC4 (exosome component 4)
- FBLN1 (fibulin 1)
- FOXC2 (forkhead box C2)
- FSD1 (fibronectin type III and SPRY domain containing 1)
- GABRQ (gamma-aminobutyric acid type A receptor subunit theta)
- GDF10 (growth differentiation factor 10)
- GMFB (glia maturation factor beta)
- GNL3L (G protein nucleolar 3 like)
- H2BC4 (H2B clustered histone 4)
- HAVCR1 (hepatitis A virus cellular receptor 1)
- HNRNPAB (heterogeneous nuclear ribonucleoprotein A/B)
- HTR1B (5-hydroxytryptamine receptor 1B)
- HTT (huntingtin)
- INKA2 (inka box actin regulator 2)
- INTS9 (integrator complex subunit 9)
- ITGB1BP1 (integrin subunit beta 1 binding protein 1)
- ITGB2 (integrin subunit beta 2)
- ITGB3 (integrin subunit beta 3)
- ITPR1 (inositol 1,4,5-trisphosphate receptor type 1)
- KCNJ16 (potassium inwardly rectifying channel subfamily J member 16)
- KDM3A (lysine demethylase 3A)
- KIAA0319 (KIAA0319)
- LAMP2 (lysosome associated membrane protein 2)
- LDAH (lipid droplet associated hydrolase)
- MACROH2A1 (macroH2A.1 histone)
- MPP3 (MAGUK p55 scaffold protein 3)
- NABP1 (nucleic acid binding protein 1)
- NACA (nascent polypeptide associated complex subunit alpha)
- NCR1 (natural cytotoxicity triggering receptor 1)
- NPAS2 (neuronal PAS domain protein 2)
- NPAT (nuclear protein, coactivator of histone transcription)
- NPR1 (natriuretic peptide receptor 1)
- NR0B1 (nuclear receptor subfamily 0 group B member 1)
- NR0B2 (nuclear receptor subfamily 0 group B member 2)
- NR1H2 (nuclear receptor subfamily 1 group H member 2)
- ODR4 (odr-4 GPCR localization factor homolog)
- P4HA2 (prolyl 4-hydroxylase subunit alpha 2)
- PIGF (phosphatidylinositol glycan anchor biosynthesis class F)
- PRCP (prolylcarboxypeptidase)
- PRPF18 (pre-mRNA processing factor 18)
- PSMD10 (proteasome 26S subunit, non-ATPase 10)
- PTK2B (protein tyrosine kinase 2 beta)
- RAD50 (RAD50 double strand break repair protein)
- RBKS (ribokinase)
- RECK (reversion inducing cysteine rich protein with kazal motifs)
- REG1CP (regenerating family member 1 gamma, pseudogene)
- RENBP (renin binding protein)
- RRAGA (Ras related GTP binding A)
- SLC26A1 (solute carrier family 26 member 1)
- SZRD1 (SUZ RNA binding domain containing 1)
- TAF1A (TATA-box binding protein associated factor, RNA polymerase I subunit A)
- TAOK1 (TAO kinase 1)
- TBC1D1 (TBC1 domain family member 1)
- TGFB2 (transforming growth factor beta 2)
- TMEM106C (transmembrane protein 106C)
- TRMT5 (tRNA methyltransferase 5)
- UBQLN2 (ubiquilin 2)
- UGCG (UDP-glucose ceramide glucosyltransferase)
- WASHC3 (WASH complex subunit 3)
- YME1L1 (YME1 like 1 ATPase)
- ZNF407 (zinc finger protein 407)

Down-regulated or lower (108):
ABCC6 ABCC8 ABCD1 ABCF3 ABHD5 ACRV1 ACTB ADCY2 AHNAK AKR1C1 ALDH3B1 ANXA2P1 AQP4 ARFRP1 ARHGAP32 ARHGAP33 ASAP3 ATP2A3 ATP5MG ATP5MJ ATRX B4GALT7 BET1 BLK BNC1
CALM3 CALR CCPG1 CD27 CD69 CDKL5 CEACAM5 CEBPE CENPN CES3 CHIC2 CHRD CIAO1 CLEC7A CLPP COL4A6 COL8A1 COMMD4 CSGALNACT2 CYP1A1 DCK DDX17 DHRS2 DICER1 DLD
DNAH3 DOP1A DUSP3 EBP EGFR EHD1 EID1 EIF5A ELAVL4 EPB41L1 ERN1 FEZ2 FGFR1 FN1 FOXF1 FXR1 GAPDH GCAT GHR GPAA1 GREM1 GRIN1 GSTM1 HAX1 HBB
HDGFL3 HFE HGD IGF2R KCNN2 LDAH LSR LYRM1 MELK MYL9 NDUFS3 NENF NMT1 NPRL3 PEBP1 PLEKHH3 POU4F2 PPP1R17 PPP4C PRR5 RADX RPL23AP7 RUVBL1 SHB SNHG20
STX1A TEDC2 TM9SF3 TMEM259 TOPBP1 WASF3 ZNF821 ZNF862
